Gene list: Plk1 Correlate Melanoma Modulations GSE159095 3
Species: Homo sapiens
Database: Enrichr library RNAseq Automatic GEO Signatures Human
Study: GSE159095
Set type: genes differentially expressed between conditions of a GEO RNA-seq study

Up-regulated or higher (250):
ACO1, ACSL1, ACSL3, ALDH1A3, ALDH1B1, AMOT, AMOTL1, ANKRD52, APAF1, APOD, ASCC3, ASF1A, ATP2A2, ATP6V0E1, AURKA, BAMBI, BIRC2, BIRC3, BMX, BUB1, C10orf90, CA8, CADM1, CALR, CANX,
CAPN3, CD59, CD63, CDC25A, CDC6, CDCA2, CDCA8, CHKA, CHST6, CLASP1, CLCN5, COPA, CPM, CREG1, CTR9, CYCS, CYP1A1, CYP51A1, DAAM2, DBF4, DDX6, DEPDC1, DHCR24, DNAJA4, DNAJC3,
DSTYK, DYDC2, DYNLL1, DYNLL2, E2F3, EIF4EBP2, ELMOD2, ELOA, EMC3, ENAH, EP300, ETNK1, EVI5, EXO1, EXT2, FBXO30, FDFT1, FMN1, FRMD6, FTH1, FUBP1, FUS, G3BP2, GALNT1, GAS7,
GBA1, GBF1, GCLM, GFPT2, GGA2, GLA, GLRX2, GLS, GM2A, GNPTAB, GOLM1, GPAM, GPAT3, GPAT4, GPC4, GPNMB, GREB1, GSR, GYG2, HIPK2, HJURP, HK2, HMGCR, HMGCS1, HMMR,
HMOX1, HNRNPAB, HNRNPM, HSD17B12, HSPA4, HSPA5, HSPH1, HYOU1, IDI1, IGF2R, IL12RB2, INSIG1, ITIH5, JAG1, KANK1, KCNN2, KDM5B, KIF20A, KRT27, LAMA4, LITAF, LMAN2L, LPXN, LRIF1, MANF,
MAP1LC3B, MCC, MDC1, MGA, MGAT5, MID1, MLANA, MLEC, MMACHC, MRPL49, MSMO1, MT-ND2, MT-ND3, MTRNR2L12, MYO10, NAV1, NAV2, NEO1, NEU1, NFATC2, NLGN1, NOP58, NQO1, NRIP3, NSG1,
NUP188, ODC1, OTUD7B, PCMT1, PDCD11, PDIA3, PFKFB2, PHACTR1, PHYH, PIGN, PIK3R3, PIR, PLEKHB2, PLP1, PMP2, POLR3G, PPIF, PPP1R10, PPP6R3, PRR13, PRRG4, PSMD12, PSME3, PTPRG, RAB11FIP4,
RAB13, RASEF, RBM12, RCN2, RDH11, RNF114, RP11-726G1.1, RPN1, RRM2, RXYLT1, S100B, SACK1D, SAGE1, SASH1, SC5D, SELENOI, SEMA6A, SFPQ, SHC4, SIPA1L2, SLAMF7, SLC16A1, SLC1A4, SLC23A2, SLC35F2,
SLFN5, SNAI2, SNCA, SOAT1, SORD, SOX6, SPAG9, SPCS2, SPRED1, SPRING1, SQLE, SRPRA, SRPRB, SRXN1, STIP1, SUCO, SYNM, SYTL2, TAF13, TBC1D7, TFRC, TGFA, TGFBR1, TIGAR, TIGD6,
TM9SF2, TMCC3, TMEM164, TMEM179B, TMEM192, TMEM33, TMEM98, TMX2, TPP1, TRIM2, TRIM48, TXNIP, TYR, UBASH3B, UBC, UCK2, UGDH, VCP, VPS41, WDR43, XYLT1, YWHAG, ZMPSTE24, ZNF697, ZNFX1

Down-regulated or lower (250):
A2M, AADACP1, ABCC5, ABLIM3, AC024560.3, ACIN1, ADAMTS12, ADAMTSL1, AHSA2P, AJUBA, AKR1C1, AMIGO2, ANKRD1, ANKRD10, ANTXR2, ANXA1, APCDD1L, APOBEC3C, APOBEC3F, APOBEC3G, APP, AQP1, ARHGAP29, ARHGDIB, ARL4C,
ASB9, ATF4, ATP1B1, AXL, BBS2, BCAT1, BDNF, BEX1, BHLHE40, BNC1, C12orf76, C2orf68, CA3, CACNA2D4, CACNG6, CALB2, CAMK2N1, CAMLG, CAPN2, CAV1, CAVIN1, CAVIN2, CCDC68, CCDC80, CCDC9B,
CCN1, CCN2, CCNL2, CD9, CDCA7L, CDH13, CDH2, CEACAM1, CH17-258A22.4, CH17-472G23.4, CHRAC1, CLDN11, CLDN4, CLU, COL1A2, COL6A3, CPA4, CPNE1, CRIM1, DALRD3, DBNDD2, DCLK1, DDX17, DENND2A, DGKA,
DKK1, DNMBP, DUSP5, DYSF, EDIL3, EFHC1, EGFR, EHD2, EIF2A, EIF4A2, EIF4B, ELK3, EMP1, EXT1, F13A1, F2R, F2RL1, FAM167A, FAM218A, FGF1, FHL1, FLNB, FMNL1, FN1, FSTL3,
GBP1, GBP2, GNG11, GOLGA8B, GPRC5A, HCG27, HEG1, HES1, HNRNPDL, HSD11B1, IGF2, IMPDH2, ING4, INPP1, ITGA1, ITGA10, ITGA2, ITPRID2, IVNS1ABP, KHDC4, KLF6, KLF9, KRT7, KRT8, KRT80,
LAPTM5, LASP1, LIMCH1, LRRK1, LTA4H, LUC7L3, MAP1B, MARCHF4, MARCKS, MATN2, MICAL2, MILR1, MYADM, MYEOV, MYH15, MYLIP, MYLK, MYOF, NBPF1, NDRG1, NNMT, NR2F2, NR4A2, NRP1, NSD2,
NSUN5P1, NUAK1, OGT, PABPC1, PABPC1L, PADI3, PAPPA, PAQR5, PARP6, PBX2, PDE4B, PDGFB, PDGFC, PDGFRB, PDLIM5, PECAM1, PFKFB4, PHF10, PHLDA1, PHLDB2, PLAC8, PLAU, PLCXD3, PLSCR4, PODXL,
PRDM8, PRNP, PTGES, PTGS1, PTPRE, PTPRN2, RBMS2, RGS5, RHOA, RHOBTB3, RNPC3, RP1-152L7.5, RPL32P3, RSRP1, S100A4, SCN5A, SERPINB7, SERPINE1, SERTAD4, SETD6, SFRP1, SGK1, SLC12A8, SMAD3, SMAGP,
SMURF2, SOX9, SPANXA1, SPANXA2, SPOCK1, SPRY1, SPRY4, SRGN, STAC, STING1, SUCNR1, SYNJ2, SYTL5, TACC2, TBC1D8, TBX3, TES, TFPI2, TGFBI, TGFBR2, TGM2, TIAM1, TMC5, TMEM158, TMEM80,
TMEM92, TMSB4X, TMT1A, TPM1, TPM4, TRERF1, TRIM52, TRIM6, TSC22D3, TSGA10, TSPYL4, UACA, VAMP2, VAT1L, VCAN, VCL, VEGFC, VGLL3, ZBTB26, ZFC3H1, ZNF185, ZNF251, ZNF33B, ZNF512, ZNF773
